Organism: Homo sapiens
Source: Harmonizome dataset LINCS L1000 CMAP Signatures of Differentially Expressed Genes for Small Molecules
Set type: small molecule perturbation
Association: gene-small molecule associations by differential expression of gene following small molecule perturbation
Measurement: gene expression by L1000 assay

Increased expression (114):
1060P11.3, ABCC1, AGR2, AKR1B10, ANXA1, ANXA4, ARFIP2, BASP1, BSG, CCDC92, CCND1, CD52, CDKN1A, CLIC5, COL4A1, CXCL13, DAB2, DDX17, DHCR24, DNAJC6, DSP, DUSP3, EFNB2, ETNK1, FHL1,
FNBP1, FOXJ3, GALNT7, GCNT3, GLIPR1, GLS, H1-2, H2AC6, H2BC12, H2BC12L, H2BC5, HACD1, HOPX, HSPA1A, HTATIP2, IDS, IFT20, IGHM, IGKC, IGKV1-5, IGL, IRS2, ITGA3, ITGAV, ITM2C,
KDM5B, KLF4, KRT18, KRT7, KRT8, LDOC1, LGMN, LYN, MAFF, MAP7, MARCHF6, ME1, MXI1, NEBL, NEFH, NQO1, OPTN, OXTR, P4HA2, P4HTM, PDE4D, PEG10, PFKP, PI3, PIEZO1,
PIK3C2B, PON2, PRKCB, PTX3, QPCT, RHOF, RIOK3, RIPOR2, ROBO1, RPL39L, RSRP1, S100P, SCRN1, SDC4, SEL1L3, SELL, SEPTIN6, SERPINB6, SIK1, SLC1A1, SPAG4, SPATA20, SPINK2, SPINT2, STK39,
TFAP2A, TNFRSF10B, TNS1, TOB1, TPD52, TPM2, TRIM36, TSPAN1, TUFT1, UGDH, VCL, WDTC1, XIST, ZNF331

Decreased expression (122):
HBB, NDRG2, AQP9, SCGB2A1, MECOM, EXOSC8, GRB14, BCHE, PALMD, SORL1, ELF5, PHGDH, PRC1, SFRP1, SPC25, VTCN1, SERPINE1, RPL36AL, POLE2, MELK, ANO1, CCNA2, GLUL, HERC5, ANP32E,
TOP2A, CFI, KRT23, RRM2, TRIM24, GINS2, GSTZ1, PAXIP1, KANK1, RFC3, SPARC, CENPF, AGTR1, TMSB15A, CDC42, HNRNPL, LMO4, TCN1, TUBB, LRIG1, PRIM1, ETV1, C7, CLEC2B, NUSAP1,
RPS6, SLC5A6, MCM2, LTF, EBP, HMGB1, PLAUR, AZGP1, MCM3, IL1B, TFF3, ASPM, CTSH, NPM1, STEAP3, TNFSF10, GTSE1, EFEMP1, S100A2, SNRPB, KRT5, TFDP1, NR1H2, CADM1, THBD,
HMGB2, MCM10, LAMP5, EEF1D, SRSF3, SUV39H1, VCAN, MAPKAPK3, H4C3, DTL, TIPIN, MCM6, LY6E, HNRNPDL, CDKN2C, TYMS, KIF20A, LMNB1, PCNA, PTPRZ1, MAD2L1, CENPU, MCM5, CLC, CD14,
GPM6B, SFRP4, SMC4, CCNE2, TTK, FEN1, PARP2, ASPN, NUCKS1, LRRC17, TF, BLMH, NES, STMN1, PCLAF, HNMT, PDLIM1, IL1RN, RPA3, ST3GAL6, CRTAP, SRPX

Gene set: BRD-K37764012_PF-3758309_PC3_24_h_0.04_um
